# Methyl aminolevulinate (hydrochloride)_CHP-212

Organism: Homo sapiens
Source: Harmonizome dataset Tahoe Therapeutics Tahoe 100M Perturbation Atlas
Set type: drug perturbation
Association: gene-drug perturbation associations by differential expression of gene following drug perturbation
Measurement: gene expression by RNA-seq

Methyl aminolevulinate (hydrochloride) perturbation in CHP-212 cell line (Tahoe Therapeutics)

Increased expression (100):
- LPIN1 (lipin 1)
- HIF1A (hypoxia inducible factor 1 subunit alpha)
- PLAT (plasminogen activator, tissue type)
- LGR5 (leucine rich repeat containing G protein-coupled receptor 5)
- NPEPPS (aminopeptidase puromycin sensitive)
- SPTBN1 (spectrin beta, non-erythrocytic 1)
- GBE1 (1,4-alpha-glucan branching enzyme 1)
- PTK2 (protein tyrosine kinase 2)
- ACSL3 (acyl-CoA synthetase long chain family member 3)
- ITPRID2 (ITPR interacting domain containing 2)
- OGA (O-GlcNAcase)
- TOP2A (DNA topoisomerase II alpha)
- AOPEP (aminopeptidase O (putative))
- FNDC3B (fibronectin type III domain containing 3B)
- ADGRG6 (adhesion G protein-coupled receptor G6)
- TENT5A (terminal nucleotidyltransferase 5A)
- WDR43 (WD repeat domain 43)
- GPC5 (glypican 5)
- CENPF (centromere protein F)
- GPCPD1 (glycerophosphocholine phosphodiesterase 1)
- MLLT10 (MLLT10 histone lysine methyltransferase DOT1L cofactor)
- HNRNPU (heterogeneous nuclear ribonucleoprotein U)
- WAC (WW domain containing adaptor with coiled-coil)
- SOS1 (SOS Ras/Rac guanine nucleotide exchange factor 1)
- DHX9 (DExH-box helicase 9)
- CD36 (CD36 molecule (CD36 blood group))
- DDX42 (DEAD-box helicase 42)
- PCNX1 (pecanex 1)
- DST (dystonin)
- NUCKS1 (nuclear casein kinase and cyclin dependent kinase substrate 1)
- EIF4B (eukaryotic translation initiation factor 4B)
- ANKRD28 (ankyrin repeat domain 28)
- PUM2 (pumilio RNA binding family member 2)
- CEP95 (centrosomal protein 95)
- MBD5 (methyl-CpG binding domain protein 5)
- FXR1 (FMR1 autosomal homolog 1)
- DSCAM (DS cell adhesion molecule)
- MYH9 (myosin heavy chain 9)
- KDM3A (lysine demethylase 3A)
- KIF5B (kinesin family member 5B)
- ADAM9 (ADAM metallopeptidase domain 9)
- AKT3 (AKT serine/threonine kinase 3)
- SMAD3 (SMAD family member 3)
- ENAH (ENAH actin regulator)
- EIF3A (eukaryotic translation initiation factor 3 subunit A)
- STARD4 (StAR related lipid transfer domain containing 4)
- CTNNB1 (catenin beta 1)
- LUC7L2 (LUC7 like 2, pre-mRNA splicing factor)
- YWHAZ (tyrosine 3-monooxygenase/tryptophan 5-monooxygenase activation protein zeta)
- NCOR1 (nuclear receptor corepressor 1)
- SPAG9 (sperm associated antigen 9)
- VEGFA (vascular endothelial growth factor A)
- GNA13 (G protein subunit alpha 13)
- SERINC1 (serine incorporator 1)
- MEIS2 (Meis homeobox 2)
- DNMBP (dynamin binding protein)
- RANBP2 (RAN binding protein 2)
- RBM25 (RNA binding motif protein 25)
- PPP2R2A (protein phosphatase 2 regulatory subunit Balpha)
- SLMAP (sarcolemma associated protein)
- UBAP2L (ubiquitin associated protein 2 like)
- PJA2 (praja ring finger ubiquitin ligase 2)
- CDK19 (cyclin dependent kinase 19)
- ARRDC3 (arrestin domain containing 3)
- DYNC2H1 (dynein cytoplasmic 2 heavy chain 1)
- AHNAK (AHNAK nucleoprotein)
- FOXO3 (forkhead box O3)
- HAS2 (hyaluronan synthase 2)
- APP (amyloid beta precursor protein)
- TRIM37 (tripartite motif containing 37)
- XPO1 (exportin 1)
- DDX5 (DEAD-box helicase 5)
- B4GALT5 (beta-1,4-galactosyltransferase 5)
- XRN1 (5'-3' exoribonuclease 1)
- NAA25 (N-alpha-acetyltransferase 25, NatB auxiliary subunit)
- KLHL13 (kelch like family member 13)
- KCTD3 (potassium channel tetramerization domain containing 3)
- NRIP1 (nuclear receptor interacting protein 1)
- UHMK1 (U2AF homology motif kinase 1)
- SNX13 (sorting nexin 13)
- ANKRD17 (ankyrin repeat domain 17)
- SUCO (SUN domain containing ossification factor)
- YME1L1 (YME1 like 1 ATPase)
- YTHDC1 (YTH N6-methyladenosine RNA binding protein C1)
- MYO6 (myosin VI)
- SLC20A1 (solute carrier family 20 member 1)
- CLTC (clathrin heavy chain)
- TOP1 (DNA topoisomerase I)
- AUH (AU RNA binding methylglutaconyl-CoA hydratase)
- PARP14 (poly(ADP-ribose) polymerase family member 14)
- YEATS2 (YEATS domain containing 2)
- HMGB2 (high mobility group box 2)
- YPEL2 (yippee like 2)
- TBL1XR1 (TBL1X/Y related 1)
- OSBPL8 (oxysterol binding protein like 8)
- SPRED1 (sprouty related EVH1 domain containing 1)
- ARHGAP5 (Rho GTPase activating protein 5)
- SMG7 (SMG7 nonsense mediated mRNA decay factor)
- SH3BP5 (SH3 domain binding protein 5)
- SCLT1 (sodium channel and clathrin linker 1)

Decreased expression (100):
IGF2, GAPDH, VIM, NALF1, VCL, LSAMP, NDRG1, ACTG1, TMSB10, HSP90B1, TPT1, RPS6, RPL23, PTMA, FTL, RPLP1, RPL35A, EGR1, RPL19, RPL37A, FMN1, TPM4, RPS14, PTPRD, PPM1D,
SLIT2, RPS8, TLE4, P4HB, PDIA3, PABPC1, POLR2A, RABGEF1, BPTF, RPL31, LRFN5, RPL9, MCL1, RPS19, EIF1, RPL34, RPS16, NFAT5, COL1A1, RAB7A, EXT1, RPS23, TIMP3, RPS29, SEC31A,
PCBP2, CRH, DTNA, NREP, GNAS, ZSWIM6, RPL12, MARCKS, RPL36, MORF4L2, MYO1E, TTC3, EEF1D, FERMT2, FHIT, GOLGB1, EEF2, BICD1, FBXO11, ZNF609, MSI2, FN1, RPS21, IMMP2L, SYT1,
LOC102724023, GREM2, RPS12, SP100, CADM2, ERO1A, LIMA1, WNK1, POTEF, SQSTM1, DNAJA1, KDM5B, GLS2, KTN1, IL1RAPL1, RPS13, REV3L, S100A9, CHD9, TIMP2, RACK1, NCAM2, NPAS2, APPBP2, KDM2A
